Cell-essential genes in CCF-STTG1
Homo sapiens, BioGRID ORCS

To identify gene hits at an FDR < 0.05, ORCS estimated FDRs for the CERES Avana dataset using customized gold-standard positive and negative sets of genes. The custom positive set included genes essential in at least 90% of cell lines in both the CERES Avana dataset (PMID:29083409) and the 10 lines included in Bertomeu et al. (PMID:29038160). The custom negative set included genes essential in zero cell lines from one of the two datasets and in <=10% of the other dataset.

Cells: CCF-STTG1 (Astrocytoma Cell Line)
Setup: Timecourse, 21 Days
Phenotype: cell proliferation
Library: Avana (CRISPRn, knockout, Cas9)
Format: Pool, negative selection
Genes scored: 17670
Analysis: CERES
Hit criterion: Score.2 (FDR) < 0.05
Study: Meyers RM (2017), PMID 29083409

Hits (1876):
RAN PSMB3 WEE1 SS18L2 PSMA1 GINS2 SARS1 SNRPF CCT3 CDC123 KPNB1 SRSF2 RPL23 PSMA3 SNRPD1 RPL37 POLR2L FARSB PSMA6 RRM2 ETF1 POLR3A SMU1 PRPF19 CDK1
RUVBL1 SNRNP200 RPS13 RPL12 EIF2S1 SF3B4 RRM1 HNRNPK COPB1 SNRPA1 ANKLE2 DBR1 CDC45 CDC16 UTP4 RPS20 PSMD7 TXNL4A PCNA SNRPE DYNLRB1 PHF5A KIF11 TUBB POLR2J
PSMD14 BUD31 EEF2 SF3A1 COPB2 DONSON PSMB4 CHEK1 NEDD1 KIF18A UBL5 SNRPB POLR1C YARS1 CCT4 SBDS RPL11 PAFAH1B1 DPAGT1 SF1 MED30 WDR82 PDRG1 PSMA5 POLR2A
VCP ATP6V0C PPWD1 LRR1 VPS25 NCBP2 PLK1 EIF3A RPA1 RNGTT FAU SNAPC5 LUC7L3 WDR43 ESPL1 CDK7 RPS11 CHAF1B SNRPD2 RPL10A MASTL ATP6V1B2 DTL SMC2 RPS6
MED11 POLE TBC1D3C LYRM4 RPL4 RPS15A RPS29 ARL2 ALDOA CDC5L RBM22 RPL9 SUPT6H CDCA8 LSM2 XAB2 RPL8 RPS16 SF3B1 SSU72 DDX49 LTO1 PRELID1 INTS11 BUB3
NCAPG POLR2I PSMA2 PUF60 RPS9 HAUS1 POLR2D TUBGCP2 DHX37 ANAPC11 ATP2A2 HAUS5 NSF UBTF INTS9 PRPF6 SOD1 CDC27 POLD3 SF3B3 POLR2B SPC24 RPL18 PFDN2 DNAJC17
DNAJC9 SRSF3 GINS1 ANAPC4 DDB1 BIRC5 RPS17 NDC80 CWC22 CDC23 TARS1 HSPA9 COPA MAK16 XPO1 PRPF31 PRPF8 DUT MCM2 NIP7 EIF3B U2AF2 WBP11 RCC1 TIMM10
AARS1 RRP12 POLR2E TOP2A TRMT112 RBM25 HNRNPH1 CHMP6 EIF4A3 SYS1 NUDT21 ARIH1 PPP2R1A RPP21 POP5 ARMC7 ACTL6A PRPF38A ZMAT2 AURKB PSMG4 ALG11 SEC13 NFS1 SNAPC1
QARS1 TIMELESS RPL24 SDE2 TXN SLU7 DYNC1I2 MMS22L LSM7 OSGEP SPOUT1 LSM8 RPLP2 RPL32 ECD DYNC1H1 RPL7 RPL37A HARS1 PRC1 UTP15 PSMA4 POLR3H RNPC3 COPG1
RUVBL2 RPL27 TINF2 CIAO3 RPL18A SF3B5 CFAP298 RPL14 SF3A2 U2AF1 PPP1R12A CARS1 PRIM1 BRF2 TCP1 DHDDS RPS28 MTBP RPS24 HSPE1 RPLP0 CNOT3 RPS19 TRNT1 FBL
NEDD8 MTOR DHX15 MED8 POLE2 SNU13 ATP6V1F DHX8 PELP1 NOP58 WDR55 INTS3 RPL19 CLNS1A RRS1 ZNHIT2 CPSF1 CTCF RACK1 RPS3 DAD1 PRPF38B SRP54 TBCB POLR2C
ATP6V1A DDX56 PSMA7 RFC3 DTYMK TUBG1 RABGGTB EIF2B3 RPA2 NRDE2 RAE1 CCT2 RPL27A NACA USP36 RPP40 NUF2 ALG2 RPL31 RACGAP1 EIF2B2 SNRNP25 MTREX TRAPPC1 AIRIM
CCNA2 RBM8A RPAIN RPL7A DDX55 GEMIN5 EIF1AD TONSL RPA3 HDAC3 PCBP1 LONP1 GAPDH RSL24D1 BANF1 TUT1 TBC1D3H CDC7 ZNF830 CPSF4 SEH1L HSPA5 GGPS1 CDC20 SLC39A7
TPX2 USP5 NARS1 XRCC6 RPL3 SNW1 MCM5 TRAPPC3 SGO1 POLR3K EFTUD2 SAP30BP WDR74 EIF3E RPS14 PFDN6 GPN1 SNRPG ORC6 SNRNP35 PSMD4 METTL16 SACM1L DDX10 DDX41
RPL38 CLTC GPN2 CRCP ATP6V0B TAF1C SRSF1 RPS27A PWP2 DNM2 NCBP1 RAD21 SEC61A1 NAA50 CNIH4 TRAIP EIF3CL MCM4 ECT2 GINS4 YJU2 MARS1 PCBP2 NOC4L H3C15
GTF3A ISCU NIFK IARS2 PPP1R2 RMP64 IARS1 PAK1IP1 RPL5 SON EIF3I ERH CDK9 CENPK EIF4A1 CENPN EIF5 PDCD2 SBNO1 ACTR1A INCENP HNRNPU KARS1 NUP93 GPN3
HYOU1 CHMP2A POLR1A SMC4 POLR2H CKAP5 CPSF3 LSM3 MED17 IK NOP16 DDX47 CHD4 RPS8 GUK1 RPS25 FEN1 SRP14 PPP1R8 RABGGTA KIF23 GARS1 ANAPC2 RPL35 NUS1
TSR1 CIAO1 CIAO2B TRIAP1 SRSF7 RPL23A CHMP4B PSMB2 SHQ1 ANAPC15 CSNK2B NUTF2 CDAN1 PGD RFC2 WDR18 TTC27 SNRPC FCF1 SFPQ YRDC FOXD4 TERF2 PDCD11 POLR3B
UBE2M CLP1 PMPCA NOP56 WDR5 PPA1 ATP6V1G1 SUPT5H RPL36 MCM7 RPL15 POLD1 NELFB NHLRC2 RPS23 ZPR1 ARCN1 POLR2K RPL26 BUB1B DDX54 NPLOC4 BUD23 ISY1 WDR75
CRNKL1 ZBTB11 DCTN5 SMN2 FERMT2 RPL17 NUP43 MARS2 ELAC2 MED6 CENPW CDC6 EIF3G IMP3 MCM6 TRAPPC4 CSE1L KIN RPTOR UTP20 DPH3 SNAPC2 TARDBP SMC3 EIF3M
RPS12 URB1 CDT1 KRR1 TOMM22 EXOSC2 UBR4 GMPPB MIS18A SNRNP27 RBM48 SNAPC3 PMPCB PSMD2 RAD9A CHCHD4 RPLP1 ZBTB35 CDCA5 TBCA HINFP NDOR1 WDR77 COPZ1 RSL1D1
HSPD1 NOP2 RPN1 AURKA ACTR8 BMS1 CCT5 INTS1 RBM39 DMAP1 GSPT1 MED22 PCF11 WNK1 DDX23 SF3A3 PSMD11 THOC3 CDC37 DHX33 INTS5 HNRNPC PAM16 CPSF2 RPS15
GRB2 MRPL33 EXOSC4 HEATR1 EEF1A1 TAF6 NUP85 LSM6 NAT10 POLR1B PMF1 GINS3 WARS1 SUPV3L1 THOC7 CDC42 TRAPPC11 CSTF1 RPS18 RPP30 MSTO1 BORA UBE2C ABCE1 EBNA1BP2
CRKL RIOK2 PABPC1 RFC5 CHAF1A NOL10 TBCD PPP1R11 WDHD1 POLR2G NOB1 GTF2E1 CCT6A MAD2L2 RPF2 NCAPD3 IMP4 YARS2 HAUS6 NSA2 PSMC3 AQR RANGAP1 GRPEL1 PHB2
ELL TSPYL5 CYC1 PPP1R7 SNRPD3 KANSL3 HAUS3 SPCS3 EPRS1 SF3B2 POLR2F NDUFS5 GTF2A2 NOP10 RPL13 SLC7A6OS PHB1 EIF3D COPS6 GTF2B TRAPPC8 AFG2B UQCRH PAXBP1 TNPO3
PPIL4 JAZF1 SART3 VRK1 PREB XRN2 PSMC5 RPS3A PABPN1 SCFD1 EXOSC6 NCAPD2 NOC3L RBM14 GTPBP4 ARF4 PSMD13 ANAPC1 SAP18 RNMT MCL1 CHCHD1 TAMM41 ZNF207 PSMC6
SNAPC4 NAPA TOP3A PRMT5 NXF1 MMS19 RBMXL1 RPP14 DCLRE1B MED26 NMD3 EP400 WDR70 WDR12 PSMG3 TXNRD1 NOL6 DDX24 PRKRA ATP1A1 CTDP1 PFDN1 RBBP6 RBBP5 DCTN6
PSMD3 RRN3 NRF1 SNRNP70 WDR1 NLE1 EIF6 MYC ST20-MTHFS SRSF11 DARS1 PRMT1 UBE2I NVL PPAN TSEN54 IPO7 RPS7 PRPF40A USPL1 CTR9 PSMD6 EIF2B1 BRIX1 SMNDC1
SMG1 URI1 SEC61G DSN1 NOL9 MRPL10 CCNK VPS28 ISCA2 ELP5 ATP5F1B SYMPK CIAPIN1 CUL2 ACTB FBXO5 CCNH TUBGCP4 NUP205 NUP133 ILF3 COPS5 NDUFS1 WDR3 PLRG1
RRP1 DDX42 POLR1E TANGO6 POLR1H MCM3 NDUFA6 SMARCB1 HJURP MFAP1 NOP9 CNOT1 H2AC20 BOP1 MDN1 PRELID3B RPS2 INTS4 FXN ELOB EXOSC8 RFT1 729574 ATR PPP1R10
PSMD1 ALG14 H2BC11 NDUFB10 NDUFB4 TBL3 POLR1F PTK2 SRRM1 RPAP1 POTEG CEP131 PRPF4 TOMM40 RAC1 COX7C RBM19 ALG1 DDX11 ILF2 ATP5F1E SRBD1 CAPZB POLD2 CACTIN
UBC KRABD5 POLR3F SAE1 CEBPZ POLA2 EIF2B4 UBA3 RPAP2 SRSF10 PSMB1 FAM25G THOC1 UBE2N DDX51 HAUS4 MED18 NDUFA8 UFM1 DHPS NAF1 EIF3F TUBB8 MRPS21 SUPT16H
SENP6 DDOST TLN1 NOTCH2NLA ATP5F1D SKP2 CCDC174 GNL2 TMED2 TAF5 NUP88 STRN ZMAT5 DNAAF10 PPARGC1B CPSF6 NRBP1 NCAPG2 GPS1 GGTLC2 LSG1 MCM3AP TBCC CDC25B SPC25
LTV1 POLR3C GBF1 NUP107 COA7 RTF2 NOP14 PRPF3 TTI1 HMGN2 UFD1 SOD2 TMED7 YKT6 BCAR1 CHERP MED9 RRP7A IPO11 CUL1 AFG3L2 LARS1 HMGCS1 MRPL43 YAE1
AK6 MRPS23 PKMYT1 DHX9 ZNF559 TAF7 CCT8 TP53RK NUCLEOLIN MIS12 H2BC4 EEF2KMT PES1 NCKAP1 CTNNBL1 SPDL1 HARS2 STX5 IFITM3 RAD51 XRCC3 FARSA COPS8 TRAPPC5 RGPD6
LETM1 NHP2 H2BC13 EAF1 SNRNP40 TICRR FAM86B1 SCAP ATP5ME LSM5 OR1J1 TMEM258 UTP23 DCTN2 NUP155 SMG6 ANAPC5 MRPL57 PSMC1 MVK SSRP1 BANP PCID2 DDX18 RBM17
VARS1 ELP3 CENATAC GLRX5 COPS3 TARS2 GOSR2 NUBP2 NELFA NDUFB8 NDUFB6 FOXF1 MRPL27 SIN3A SF3B6 PLK4 UQCRFS1 CHORDC1 EPN3 NDUFA2 AGAP6 TUBA1C GOLGA6A SNIP1 COA6
UQCRC2 MED7 INTS6 RPL6 SRFBP1 NOL11 LCE1C CDC73 MRTO4 PI4KA ALYREF VPS41 OR5K2 NAA15 MDM2 SPCS2 NOL12 ZNF254 YJU2B PLA2G10 SEM1 RPAP3 COX6C PAF1 DDX59
GALP RUMY2 SKIC8 BRF1 ETFB EIF4E TRRAP PPIE CDK11A NUP160 NUBP1 FAM133B MED28 NCAPH CDK2 NBPF11 MNAT1 COX17 GTF2H4 CCDC86 TMA16 GTF2E2 MTPAP HSCB PGAM1
HSPE1-MOB4 TERF1 EMC3 ACTR2 WDR7 TMED8 INTS2 RAD51C RPL34 GTF2F2 HYPK ELP6 EXOSC5 EXOSC7 COX5B MRPL21 UPF2 USP7 PPP4C MRPS6 TSG101 NFYC NCAPH2 ATP6V1E1 MIS18BP1
NDUFAF8 MRPS16 SMARCE1 MRPL41 MRPL4 KAT8 NDE1 RPS21 UBA2 MAD2L1 MRPL12 TOP1 DNAJA3 ICE1 RRP15 TPP2 KAT5 OTOP1 PKM THOC5 THAP11 ESS2 LSM4 SETD1A MED4
HNRNPM CSTF3 PLEKHN1 FMC1-LUC7L2 COQ4 EIF3H KCMF1 UTP3 ELMO2 WSCD2 TUBGCP6 ATP5F1C SLC25A3 MST1 ERCC2 ZC3H8 CYCS POLR3E SYF2 MRPL39 ACTR10 H2BC6 MCMBP TUBA1B CDIPT
RPRD1B VMP1 TOMM20 SNF8 NDUFS2 U2SURP EIF4B PWP1 INTS8 UQCRB DENR TACC3 PNN SART1 STARD7 GMNN NAA25 GRWD1 PPP2CA PPP1CB UTP18 ZNHIT3 ZFP90 TELO2 ARFRP1
ROMO1 NDUFS8 THG1L TFDP1 INTS7 MRPL20 ESF1 MRPS5 GNL3 YY1 NDUFA11 SMG5 RIOK1 ANKRD20A2P OR4F4 MRPS9 ITGAV PDCD6 RAD51D GAK STN1 EIF1 SURF6 SEPSECS NUP62
RBBP8 MED21 MRPS26 H2BC14 NBPF3 CSNK1A1 NDUFB9 BYSL PPY NDUFB3 MRGBP PELO TEX10 MYBBP1A KRI1 GNB1L LRPPRC GTF2H1 INTS14 H3C13 ELP1 NFYB TOPBP1 CENPT NAE1
SARS2 UTP11 PSMG2 NUDC BCL2L1 EARS2 ATP5MF MRPS11 KIF2C TRMT5 COX19 RPL36AL TIPIN RPSA FBXW11 SFSWAP RTCB AKIRIN2 ABCF1 NOP53 YEATS4 PSTK SDC1 EIF5A TIMM22
AQP7 H2AC13 NUP214 ZNF492 OR2T3 PFDN4 NOC2L TPR COX10 VPS13D CWC27 UBA5 IPO13 NOL8 EFL1 CENPH LRRC37A3 UBE2L3 NPAT GJA3 MYO1H RCL1 HAPSTR1 BAP1 CDC26
DDX27 SRP68 CCDC59 ANAPC13 PPIL2 HECTD1 GEMIN6 CINP NDUFAF3 PGS1 CD2BP2 GPX4 AHCTF1 MRPL49 AARS2 TSEN34 CHMP5 CMPK1 RBBP4 RPS5 DCTN3 POLRMT C9orf78 MRPS25 MEPCE
ZBTB17 SRP72 NUP98 TUBGCP3 PSD4 RAD17 HLA-C BUB1 BRAT1 RARS1 TUBGCP5 UQCRQ MAGOH NSMCE1 STRAP ZNF317 RFC4 PSMG1 TAF1B UQCC1 YBX1 TIMM9 H2AC14 EIF2B5 PRAMEF6
PTPN23 KIF18B PET117 ACTR6 ZNHIT6 CENPA NBEAL1 ZNG1B RNF4 DCTN4 ITGB1 ATP6V1C1 EXOC3 TFIP11 ZCCHC9 PDE4DIP GTF2H2C COX4I1 GFER NUCB1 DDX19A AFG2A RBM28 IFT70A WDR24
ORC1 INTS10 RPL30 NOS1AP PTPMT1 ZSCAN20 KTI12 UBR5 TPT1 DR1 H2AC12 COG3 RNF8 ATP5F1A TAF1D HAMP LSM11 BCLAF1 FGF10 NDUFAB1 PSMB7 WDR25 TTC1 TTK CCAR1
GFM1 TCOF1 KIF14 RAC3 AP2M1 ATRIP MBTPS1 CACNB3 ZFP69B UQCRC1 EXOSC10 OR8D1 HMGCR METTL1 SDHD MRPS34 TAF8 RPL17-C18orf32 SNRPB2 XRCC5 DHX16 MRPL34 BUD13 AAMP NDUFA10
GTF3C2 MRPL38 MRPL15 PSMC2 RBM42 SLC35B1 HSD17B12 PAK2 MED1 TICAM2 VARS2 TIMM23 MRPS27 MRPL53 NAA20 UBALD1 EEF1G ZCRB1 RPL41 RPF1 DDX6 TIMM44 USP10 C19orf25 NOPCHAP1
MRPL18 CTDNEP1 RNPS1 EIF5B POT1 NDUFC2 SLC7A8 PSMD12 TEN1 DDX20 ZC3H18 TNNT2 PSMD8 CXCL14 SPAG5 BCS1L PTCD3 TSEN2 OR2M3 HNRNPL CCT7 SLC39A5 OLFML3 STAT5A PDAP1
AATF AHCY SKA3 RTEL1 RPP38 TRPV3 KRTAP4-2 OR7D4 KANSL2 DNAJC8 KANSL1 MRPL55 NDUFS3 OIP5 ALG1L1P NPIPA1 NOLC1 MRPL32 UTP25 PNPT1 MLST8 MRPL35 COX5A ISG20L2 EIF4G2
USP8 COX6A1 SYT1 VMA12 RNF20 COA5 NDUFV2 RPN2 CHMP7 DLG1 NSL1 LIN9 TUBA1A GEMIN4 PTPN11 EWSR1 IFITM2 CCND3 URB2 NDUFAF7 MRPL28 MPHOSPH10 CNOT11 ZNF763 COQ5
PSME1 LARS2 PRAMEF17 PSMC4 KLC2 COIL POP7 PFDN5 PRORP NUP153 TMEM82 MFN2 C3orf38 YTHDC1 SUMO2 MRPS24 SRP9 DBF4 EPOP POLR3D MRPL45 COQ7 EXOSC3 ERCC3 MOCS3
PYROXD1 NDUFA5 UPF1 MRPS2 MYADM FAM32A INTS13 ANKRD36 UBXN4 RNF14 FOXK1 ZNF692 EEF1B2 CHGA SEC16A MRPS22 PSMB6 PHAX CRLS1 SCNM1 POGZ SASS6 PNKP RHOQ ZNF442
ESPN DPY19L2 POLG2 OR2T4 TFAM H2BC18 RAD52 RBAK-RBAKDN MANF CUL3 ARGLU1 MRPS10 PPM1E ARRB1 SPDYE1 VHL USH1G SRRT GSTT2B FASTKD5 SERBP1 PPP4R2 COX15 GTF3C6 SUDS3
WAC TEPSIN H3-3A RANBP2 KDM8 CDC40 H2AC4 UBA52 BPTF SRF CENPX TSFM BLTP2 SLC25A10 ASPM ACIN1 TFB2M KRTAP5-7 RPE SZRD1 CLSPN NOM1 H2BC15 BTBD9 UBAP1
SRRM2 EIF4E2 WBP1L NMT1 CHTF8 LINC03124 QRSL1 POU5F1B ELP4 USP39 MKNK1 TXNL4B CPM OR1D2 SRP19 DDX46 DDX5 TIMM13 PFN1 SAP130 UTP6 MRPS35 CDK6 YEATS2 CEP43
KIFC2 ADAR DIS3 INTS12 SNUPN DMRTA2 TRIP12 OR6F1 VPS51 CRIPTO RNF5 ZNF468 ITGB7 RRP9 KLHL11 OR2T29 MRPS12 CAP1 SLC39A10 EIF4G1 HGS EXOC4 MRPL16 OR7A10 HIRA
MRPL17 TTC4 PPIA RNF40 EXOSC9 PPIL1 CCDC137 TNFAIP2 UROD GPI CWF19L2 BCL10 PPME1 STX18 MRPS14 AMBRA1 ZC3H7A NDC1 PLEKHG3 DPH2 CMTR1 RTRAF ARPC4 PDCD7 RPL28
PC PPP6C MRPS18B CHMP1A CHLSN DDX21 ZNF676 HEATR3 DDN MOG RSRC2 DPPA5 SCO1 ELP2 H2AC8 EGLN2 HOXA13 SPATA31A6 LSP1 EPC2 NDUFV1 AP2S1 GOLGA8K LENG8 TTI2
ORC5 PTBP1 ATP5PO NDUFA3 ARID2 ZNF816-ZNF321P STON1-GTF2A1L USP37 NISCH STRIP1 BCCIP RPS10 CNOT2 RARS2 NUDT4 TFRC NDUFB2 CFDP1 H2AC6 GLE1 ANKRD11 CRYGB USP17L5 CHRND URM1
FOXD4L6 HOXD13 OR7A17 DHX36 OR4F21 DEK FAM229A TCERG1 FKBP3 PRRC2A FTSJ3 INS TBX3 OR4S1 OR1E2 AGAP5 FBLIM1 PTTG1 CHMP3 GPR17 FARS2 HMGA1 LAMTOR4 BTF3L4 POP1
OSTC EDAR MRPL9 VMA22 UFL1 WDR33 SLC7A5 GPX8 ARL4D GPR61 DAP3 NDUFAF4 TTF2 THAP12 UQCR10 EIF3L KIF20A SKP1 FIP1L1 CTU2 CFLAR MRPL14 POTEI DERL2 PSMB5
ATP6V1D CENPS MCRS1 H1-4 COXFA4 ZNF506 PEF1 NDUFB7 NPIPB6 E2F6 PCDH1 LIMS1 CWC25 OR11H1 SRCAP HAUS8 GPAT2 ANAPC10 H2BC21 TMEM184A NPEPPS CCNF DFFB RPL7L1 FRG2
GPATCH1 PIGX PRPF18 MRPS7 UBE2J2 MRPS18A SCRN2 MRM2 PIK3C3 EEFSEC BDP1 AASDHPPT ABCG1 OXA1L TIMM29 TGS1 COPE INTS15 MRPL24 HSD3B1 KPNA6 SUGT1 C1QBP FDXR MRPL40
TAF2 PNKD RPL13A ARGFX ARF1 CPNE7 PYM1 ZDHHC17 RSAD1 REV3L RHEB METAP2 ASB4 H2BC17 FBXO28 SLC16A5 CENPE SMC5 MRPL50 SLC25A26 LSM10 ZNG1C SEC62 PARS2 DNAJB6
PRDM10 ARID3A TIMCC SMC6 COX11 XPO5 DPM2 PDGFRB DHFR NPB PPIH CHRNG ZDHHC7 ZFP1 TIMMDC1 BARD1 H2BC3 ZEB2 LURAP1L LPA OR2T5 PRAMEF12 CORO7-PAM16 SPRR2G PSMD9
RGS3 ARPC3 ZNF574 SPRTN ACTR1B NAGLU KATNB1 LCE1E RPL29 TMEM170B FNTB ATF4 FNDC10 XYLT2 ORC4 SRPRB CCDC144NL IYD PDK2 FAAP20 DNLZ SETD2 SMARCA4 EDC4 CHTF18
RAB7A MAP2K7 HUS1 MED31 RPS27 PDCL GTF3C1 MTG2 NFRKB SLBP MYCBP AMY2A COPS4 NBPF6 ACTG1 HCRTR1 KCNC3 BIRC6 ZWINT TBC1D3B OBSL1 ZNF284 MAP1LC3B RTF1 ESCO2
CADM4 SET CBX1 NUP54 MZT1 ATOH1 NPHS1 ATP5MG CTC1 MRPL44 RPS19BP1 FOXL2 VEZT SDHC PRKAR2A THOC6 WARS2 TUFM PRAMEF5 GTF2A1 MMACHC PABPN1L SDAD1 AURKAIP1 EXOSC1
MRPL2 SPRR2F MICOS10 OR2T33 VCL C19orf53 CCNL1 ACD VIRMA HSF1 GGT1 PPRC1 ITGB3 JMJD6 EIF2S2 SRSF6 NDUFB5 SPTLC1 TSLIG1 PPAN-P2RY11 MRPS28 STIL TADA2A PRR5-ARHGAP8 TOR2A
PNRC2
